Set: A549 DACINOSTAT 1ΜM 72H
Species: Homo sapiens
Database: Enrichr library Sciplex Drug Perturbation Signatures 2025
Set type: genes differentially expressed after treatment with a drug or compound
Resource: https://jaspar.elixir.no/

Up-regulated or higher (500):
AAK1, ABHD2, ABTB2, ABTB3, ACADVL, ACTN4, ACYP2, ADGRG6, AFF1, AGTPBP1, AHNAK2, AKAP13, AKR1B1, AKR1C2, ALCAM, ANKIB1, ANKRD11, ANXA1, ANXA5, AP1S3, AP3D1, APLP2, APMAP, APP, AREG,
ARHGAP12, ARHGAP26, ARHGAP5, ARHGEF12, ARID5B, ARL4C, ATAD1, ATP1B1, ATP2B1, ATP6AP2, ATP6V1A, ATP6V1D, AUTS2, BABAM2, BBS9, BCAR3, BCL2L1, BICD1, BIRC3, BMERB1, BMPR2, BOD1L1, BRD7, BSG, BTG1,
CA8, CAB39, CACNB4, CADM1, CALM1, CALR, CALU, CAMSAP2, CANX, CAVIN1, CCAR1, CCDC6, CCDC88A, CCN2, CD151, CD46, CD55, CD59, CDC42BPA, CDK6, CEMIP2, CENPB, CEP290, CHD1, CHD4,
CHGB, CHST11, CHURC1, CLDN1, CLIP4, CLTA, CLTC, CLU, CMSS1, CNKSR3, COA1, COG5, COL4A5, COL4A6, COPA, COX6A1, CPEB4, CPM, CREB5, CRIM1, CRK, CSNK2A2, CTSB, CTSD, CXADR,
CYP1B1, CYP24A1, CYREN, CYTH1, DAAM1, DCAF7, DCBLD2, DENND4A, DFFA, DHX32, DIAPH1, DMXL1, DNAH14, DNAJC1, DNM3, DNMBP, DOCK3, DOCK4, DPYD, DST, EDA, EEF2, EFR3A, EGFR, EGR1,
EIF3B, EIF5B, ELL2, EML6, ENAH, ENOX1, EPAS1, EPN1, EPRS1, ERC2, EVI5, EXOC6B, EXT1, FAM107B, FAT1, FBL, FBXL18, FBXL2, FBXL20, FBXL5, FBXO33, FER, FGD6, FKBP1A, FMN2,
FMNL2, FN1, FNDC3B, FOXO1, FRMD5, FSTL4, GABRB3, GALNT1, GDA, GDE1, GLS2, GNG11, GNPTAB, GNS, GOLGA4, GOLGB1, GOLM2, GPAA1, GPRC5A, GRB2, GRN, GSK3B, GSR, GSTP1, H2AZ2,
H3-3B, HELZ, HERC1, HEXB, HIBADH, HIP1, HOMER2, HS2ST1, HSP90AA1, HSP90B1, HSPA5, IGF1R, IGF2BP2, IGF2R, IL18, IL6ST, ITGA2, ITGA3, ITGA6, ITGAV, ITGB1, ITM2C, ITPR2, ITPRID2, KATNBL1,
KDM5A, KDM5B, KIDINS220, KIF3B, KIF5C, KLHL29, KMT2C, KPNA6, KRT19, KTN1, LAMC2, LAMP2, LCOR, LIMA1, LIMCH1, LIPH, LMCD1, LONP2, LOXL2, LRBA, LRRC58, LUZP1, LYST, MACF1, MACROD2,
MAGED1, MAML2, MAP1B, MAPKAP1, MARCKS, MAVS, MBNL1, MBOAT2, METAP2, MINDY2, MKLN1, MLEC, MPG, MPP2, MTDH, MXI1, MYCBP2, MYH10, MYH9, MYO1B, MYO1E, MYO9A, N4BP2L2, NBEA, NCOA7,
NEBL, NECTIN3, NMT2, NR3C1, NR6A1, NSMCE2, NTN4, NUFIP2, OS9, OSBPL8, OTUD7A, PABPC1, PALLD, PAPOLA, PARD3B, PBX1, PBXIP1, PCLO, PCM1, PCNX2, PCSK1N, PCYOX1, PDIA4, PDK4, PEG10,
PGM2L1, PGRMC2, PHACTR2, PHLDB2, PIAS1, PICALM, PIK3C2A, PITPNC1, PKM, PLD3, PLEKHA5, PLOD2, POLG2, POLR2L, POU2F1, PPCDC, PPFIBP1, PPM1E, PPM1G, PPP1R12A, PPP2R2A, PPP3CA, PRAG1, PRDX1, PRKAG1,
PRKCSH, PRKD2, PRKN, PRPF40B, PRSS23, PSD3, PSMF1, PTBP3, PTEN, PTGR1, PTPRF, RAB11FIP1, RAB14, RAB31, RAB3B, RABEP1, RABGAP1, RAD51B, RAI14, RALGAPA1, RALGAPA2, RAP1B, RAPGEF2, RARS1, RASSF8,
RB1CC1, RBM15, RBM20, RBMS2, RDX, REPS1, RERE, RFK, RGS17, RHOA, RIMKLB, RIMS2, RNASE1, RNF103-CHMP3, RNF216, RNF24, RNF43, ROBO1, ROCK2, RORA, RPL13A, RPL18, RPL23, RPL26, RPL27,
RPL37, RPL4, RPL6, RPL7A, RPL8, RPLP0, RPLP2, RPS16, RPS17, RPS18, RPS3, RPS5, RPS6, RPS6KA5, RSPO3, RSU1, RTN3, RTN4, RTTN, SAMD4A, SBNO1, SCGB1D1, SCN9A, SDHC, SDK1,
SEC62, SECISBP2L, SEL1L, SELENOI, SEMA3A, SEMA3C, SEPTIN10, SEPTIN11, SERBP1, SERPINE2, SETX, SEZ6L2, SFMBT2, SFT2D2, SFTPA2, SGPP1, SH3KBP1, SINHCAF, SKIC3, SLC17A5, SLC2A13, SLC35D4, SLC9A7, SLCO2B1, SLCO3A1,
SLMAP, SLTM, SMAD2, SMAD3, SMURF2, SMYD3, SNX29, SNX6, SORBS1, SOX4, SPAG9, SPATA17, SPRED2, SPTLC2, SRPK2, SRRM3, SRSF11, SSBP2, SSR3, ST6GALNAC3, STAT3, STC1, STK38L, SYAP1, SYT1,
SYTL2, TAC4, TAF3, TANC1, TANC2, TANK, TAOK3, TASP1, TAX1BP1, TCF7L2, TEAD1, TES, TFPI2, TGFB2, TGFBI, TGFBR2, TGM2, TGOLN2, TIMP2, TJP1, TLE1, TMBIM6, TMEM131, TMEM132B, TMEM245,
TMTC2, TMTC3, TNFRSF10B, TNFSF15, TNKS, TOMM20, TOR1AIP2, TPM3, TPR, TRIO, TSC22D2, TSPAN14, TTC3, TUBA1A, TXNIP, TXNRD1, UACA, UBE2E2, UBE2H, UBLCP1, UBP1, UBR4, UBR5, UGGT1, UNC13A,
UNC5D, USP25, USP53, USP9X, VCL, VEZT, VGF, VMP1, VPS53, VSIR, WDPCP, WIPF2, WIPI2, WSB1, WWC1, YWHAB, ZCCHC7, ZFP36L1, ZHX3, ZMAT4, ZMYND8, ZNF367, ZNF638, ZNF800, ZSWIM6

Down-regulated or lower (500):
ABCC1, ABCC2, ABCC3, ABCC4, ABR, ACACA, ACLY, ADCY8, ADGRA3, AGAP1, AGFG1, AGR2, AKAP10, AKR1B10, AKR1C1, AKR1C3, ALDH18A1, ALDH1A1, ALDH3A1, ALDH3B1, ANK3, ANKRD44, ANP32B, ANXA2, ANXA4,
ANXA8L1, AOPEP, ARHGAP11B, ARHGAP18, ARHGAP24, ARHGAP42, ARID1A, ARID1B, ARRB1, ASH1L, ASPH, ASPM, ATAD2, ATE1, ATG7, ATP2A2, ATP9A, ATRX, ATXN1, ATXN7L1, AVL9, BAIAP2L1, BASP1, BAZ2B, BCAS3,
BICC1, BIRC6, BLTP2, BLVRB, BMPR1B, BPTF, BRCA1, BRIP1, C5, CA12, CACNA1D, CACNA2D1, CAMK2D, CAPNS1, CAPRIN1, CCDC138, CCND3, CD44, CD99L2, CDR2, CEACAM6, CELSR1, CENPF, CENPP, CEP55,
CERS6, CFH, CFLAR, CHD3, CLIP1, CNNM1, CNTN1, CNTNAP3, CNTNAP3B, COL27A1, COL5A2, CP, CPLX2, CREBBP, CRTC3, CSDE1, CSE1L, CSGALNACT1, CTDSPL, CUEDC1, CUX1, CYB5B, CYP4F3, CYRIB, DAPK1,
DARS1, DCAF1, DENND1A, DENND5B, DGUOK, DHDDS, DHRS3, DIAPH2, DIP2B, DIS3L2, DNA2, DNAAF9, DNAJC7, DNM1, DNMT3A, DOCK1, DOCK10, DOCK8, DROSHA, DSCAM, DSTN, DTL, DUSP5, E2F3, ECHDC2,
ECPAS, EDARADD, EEF1D, EGLN1, EHBP1, EIF4G3, ELF3, ELMO1, EML4, ENO1, ENOSF1, EPB41L1, EPHA2, EPHX1, EPS8, ERBB3, EVA1C, EXOC4, EXOC6, EZR, FADS2, FAF1, FANCA, FANCD2, FANCI,
FARP1, FBXL17, FBXO17, FCGBP, FCHSD2, FGA, FGB, FILIP1, FLNB, FLVCR1, FNBP4, FOSL1, FRMD3, FTL, FZR1, GAPDH, GBE1, GCLC, GCLM, GCNT2, GCNT3, GEN1, GLIS3, GMDS, GNAQ,
GNE, GNPDA1, GPC6, GPCPD1, GPR135, GPR39, GPX2, GRAMD1A, GRAMD1B, GSE1, GTF2I, HACD2, HDGF, HDGFL3, HGD, HMGCS1, HNF1A, HNF4G, HNRNPF, HNRNPL, HP1BP3, ICE2, IGF2BP1, IGF2BP3, IGFBP4,
IGSF11, IMMP2L, IPO7, ITGB5, JMJD1C, JUP, KANK1, KANSL1, KAT6B, KHDC4, KIAA0232, KIF13A, KIF18B, KIF4A, KIFC3, KLF5, KNL1, KRT18, KRT7, KRT8, KRT81, LAMB1, LARP4B, LDHA, LDLR,
LGALS12, LGR4, LHFPL2, LIN52, LMNA, LNX1, LPGAT1, LRIF1, LRMDA, LRP10, LRP8, LRRFIP2, LSM14A, LUC7L, MAP3K20, MAP4, MAP7, MCM4, MCM8, MCU, MED13, MED13L, MEGF9, MELK, METTL16,
MGLL, MGST1, MISP, MKI67, MLPH, MLXIP, MPDU1, MPP3, MPRIP, MRTFA, MSI2, MTHFD1L, MTUS1, MUC5AC, MUC5B, MUSK, MYADM, MYO10, MYO18A, MYO1D, MYOF, MYRF, NCAPG2, NCOA2, NCOA3,
NCOA6, NDUFAF6, NF1, NFAT5, NFATC2IP, NFIA, NFX1, NGLY1, NHSL1, NIPSNAP2, NOL10, NOSTRIN, NQO1, NRCAM, NRG1, NRP1, NSD1, NSD2, NUAK1, NUCKS1, NUMB, NUP160, OPA3, OPHN1, OSGIN2,
P3H4, P4HA1, P4HB, PACSIN2, PAFAH1B1, PAPPA, PATJ, PBRM1, PCBD2, PCDH9, PCDHB16, PCED1B, PCGF5, PCSK6, PDE10A, PDE3A, PDE4D, PDE7B, PDE8A, PDLIM5, PDXK, PER2, PFN1, PHACTR4, PHF21A,
PHGDH, PIR, PLCH1, PLEKHA6, PLEKHA7, POC1B, POFUT3, POLA1, POLR2A, PPP1R9A, PPP2R5E, PPP4R3A, PRC1, PRKCA, PRKDC, PRPF8, PRR11, PRRC2B, PSMA3, PTMS, PTPN12, PTPRG, PTPRM, PUS7, QRICH1,
R3HDM1, RAB10, RAD18, RAP1GAP, RARRES1, RBFOX3, RBL1, RBM3, RBM47, RBM6, RBPMS, RC3H1, RFWD3, RHPN2, RICTOR, RIN2, RNASE12, RNF19A, RNF213, RPH3AL, RPL19, RPRD2, RPS15, RSF1, RUFY1,
RUSC2, S100A4, SCD, SCMH1, SEC11A, SEC31A, SENP6, SEPTIN9, SETBP1, SF3B3, SFXN5, SH2D4A, SH3D19, SH3PXD2A, SHANK2, SHLD1, SHTN1, SIPA1L3, SKIL, SLC12A2, SLC22A3, SLC25A2, SLC25A21, SLC25A43, SLC35F3,
SLC39A11, SLC3A2, SLC45A4, SLC7A11, SLC7A5, SMAD6, SMARCC1, SMC4, SMG6, SMIM14, SMIM44, SP3, SPG11, SPG21, SREBF2, SRPK1, SRRM2, SRSF4, ST3GAL3, ST6GAL2, STAG2, STAT5B, STIL, STX8, SUCLG2,
SUMF1, SUPT3H, TACC2, TAF1, TAOK1, TBC1D5, TBC1D8, TBXAS1, TCERG1, TCF25, TDRD3, TEAD4, TFCP2, TFPI, THSD4, THSD7A, TK1, TKT, TLK1, TM4SF1, TM4SF20, TM4SF4, TMEM117, TMEM156, TMEM87A,
TMOD3, TNFRSF1A, TNRC18, TNS3, TOP2A, TOP6BL, TP53, TPM1, TPM2, TRAM1, TRPM7, TSPAN4, TTC28, TTF2, TUBA1B, TXN2, UBA2, UBAP1, UBE2G1, UFC1, UGDH, UNC13B, UNK, USP24, USP3,
UTP20, VPS35L, VPS72, WDHD1, WDR62, WIPF1, WWOX, WWTR1, XPO1, XRCC5, YAP1, YWHAQ, YWHAZ, ZBTB20, ZCCHC10, ZNF146, ZNF207, ZNF331, ZNF532, ZNF609, ZNF618, ZNF652, ZNRF3, ZRANB3, ZZEF1
